Organism: Mus musculus
Source: Enrichr library RummaGEO DrugPerturbations 2025
Set type: genes differentially expressed after treatment with a drug or compound
Resource: https://rummageo.com/

Up-regulated or higher (1230):
Jag1, Sema6d, Osbpl3, Smurf1, Zfp800, Lancl3, Usp16, Ly75, Ccdc47, Ric1, Lrrc8c, Gpr34, Ccrl2, Reps1, Dennd1a, Rars1, Slc20a1, Ipo5, Rab32, Prdx1, Peli1, Adprh, Acvr1b, Nab1, Ntng2,
Tbc1d13, Ostn, Ptprc, Plpp5, Cd86, Ndrg1, Slc39a13, Icam1, Aifm1, Ccl22, Hectd2, Oat, Elf4, Wsb1, Pak1ip1, Derl1, Foxp1, Rel, Epha7, Csf3r, Shisa3, Wdr37, Marf1, Ptprj, Psen1,
Rabgef1, Tmem132a, Asb1, Ist1, Txlnb, Cemip2, Arcn1, Marcksl1, Zscan29, Cd48, Gnpnat1, Smox, Rab33b, Dcbld2, Hsd17b12, Abracl, Bfar, Esrra, Cth, Rela, Nfkbiz, Trps1, Tagap, Sppl2a, Lsm14a,
Dse, Ppfia3, Selenos, Cln5, Cog3, Gramd1a, Rhbdd1, Them4, Spic, Tpbg, Kctd9, Rcl1, Trim56, Mmp8, Gclm, Txndc11, Sowahc, Ppp1r21, Riox2, Cyb5r1, Isg15, Hif1a, Cpeb4, Snx18, Fam98b,
Mob3c, Prr13, Dnajc21, Ch25h, Rnase10, Trim13, Sbno1, Pfkp, Map4k4, Mcoln2, Hpn, Sqstm1, Mycl, Plaur, Foxn2, Lad1, Dnaja2, Pigv, Fhl3, Ddit4, Ghitm, Chd1, Slpi, Slc7a5, Tax1bp1,
Marco, Eeig2, Ninj1, Ticam1, Tpm4, Tbc1d10b, Ripk3, Tmem178, Adgrg6, Nde1, Abraxas2, Ngly1, Pnp, Kif3b, Rock1, Epha4, Ncf2, Acod1, Itga9, Ccdc134, Edem1, Shc1, Tbce, Ipmk, Dst,
Mybpc3, Nod2, Socs3, Ube2z, Gphn, Tet2, Srgap2, Fpr2, Sh3kbp1, Cx3cl1, Nfkbie, Dpf2, Creld2, Vcam1, Csnk1a1, Preb, Lnpep, Cflar, Dtx2, Relb, Tifa, Coro1b, Suco, Inpp5b, Cdk2ap2,
Itga5, Lrch1, Notch2, Klf7, Osbp, P2rx5, Iah1, Samd4b, Tma16, Rest, Ube2d3, Hacd3, Azin2, Prdx5, Usp25, Slco3a1, Slc12a6, Fscn1, Ccdc86, Rilpl2, Selenok, Spaca6, Kremen1, Blvrb, Il1a,
Igf2bp2, Ptpre, Sec22b, Myd88, Psmd10, Btaf1, Actr3, Mapk14, Cfb, Psd, Ptgs2, Cltc, Hgs, Rhog, Ago1, Ddx5, Dnmt3l, Abtb2, Cul1, Pdgfrb, Tsku, Cyfip2, Nxpe3, Or2h2, Evi5,
Fbxo38, Heatr6, Nr1h3, Rnf145, Traf3ip2, Alas1, Dmxl2, Dnajc3, Cnppd1, Hsp90b1, Nrp2, Rnf149, Myef2, Gpd2, Arid3a, Hdlbp, Adam19, Txndc9, Lpp, Ksr1, Ptpn23, Kdm5c, Nfxl1, Slc3a2, Dpysl2,
Vdac3, Ppp4r2, St3gal1, Prrc1, Zwint, Cggbp1, Srgn, Rnf19b, Klf3, Fkbp15, Tmem38b, Tnfaip2, Zbtb21, Ltv1, Prdm1, Gars1, Polr3d, Fbxl3, Bcl3, Atp2a2, Cables2, Mmp14, Helz2, Ubap1, Siah2,
Dctn4, Spata13, Ptpn12, Sel1l, Rnd1, Dhx40, Jak2, Uba5, Srsf5, Mefv, Lrrfip2, Ranbp2, Calr, Ikzf1, Zc3h12c, Gfpt1, Ppard, Mip, Plekha1, Pim3, Ccdc71l, Stard5, Rab9, Bcl2l2, Fgl2,
Crtc2, Ddit3, P2rx4, Arf1, Rassf1, Abca1, Arid5b, Mmp9, Ripk2, Edn1, Ublcp1, Arg2, Acot9, Specc1l, Ezr, Rgl1, Tnfrsf8, Csf1, Tnf, Clec4e, Ppm1h, Gpr85, Lysmd3, Eva1b, Rps27a,
Mcemp1, Chac1, Rhbdf2, Slc31a1, Traf1, C3ar1, Zfand2b, Ppm1b, Rasgrp1, Skil, Sde2, M6pr, Trabd, Glipr1, Sgms1, Rabep1, Tcea1, Serinc2, Csf3, Kmt5a, Fgd3, Isg20, Plekhg1, Ppp2r5a, Prickle1,
Nfil3, Stap1, Pitpnm1, Ctnnd1, Plek, Psmd11, Jdp2, Slc35b1, Tut7, Tmem123, Hectd1, Phlda1, Slc49a3, Cd47, Tspan3, Mtm1, Dgkh, Ier3, Rnf14, Ticam2, Litaf, Pik3cg, Dusp16, Arid5a, Rusc2,
Ube2e2, Ehbp1l1, Notch1, Daam1, Psmc6, Sema4b, Dcaf12, Clint1, Vmp1, Jade2, Inhba, Eea1, Fam13b, Mmp13, Col4a2, Rassf4, Ttc39c, Mllt11, Cd52, Nadk, Gpr84, Sla, Radx, Thbs1, Npepps,
Gpr18, Xbp1, Stx5a, Dram1, Synpo2, Fyb1, Ppfibp2, Ncf1, Vps37c, Clec12a, Fpr1, Acp5, Gsap, Shoc2, Ufd1, Slc25a33, Slamf7, Spty2d1, Krcc1, Tmem134, Cxcl16, Csf2rb, Sorbs3, Slc4a7, Hapstr1,
Slc38a2, Zmynd15, Snx10, Cr1l, Skap2, Itsn1, Rab6a, Tmsb4x, Vcp, Plekhm3, Washc4, Akna, Casz1, Il27, Larp4b, Mideas, Exoc3l4, Gch1, Lcn2, Chic2, Slc15a3, Dusp2, Gbe1, Cmtr1, Copa,
Cd80, Abhd17c, Ficd, Acsl4, Hmox1, Rps6kb1, Fas, Golga3, Zfand5, Ass1, Prkar2b, Rffl, Ampd3, Zfp142, Mllt6, Plpp3, Pla2g4a, Id2, Jak1, Herc2, Yars1, Hdc, Heca, Pdia4, Rasa4, Lcp1,
Atg4a, Insig1, Stat3, Mapkapk3, Unc5b, Ednrb, Swap70, Mvd, Skic3, Hook3, Enox2, Cdr2, Sec24b, Camsap1, Mbnl2, Mafg, Zfp513, Ifrd1, Slc25a10, Ereg, Mrpl45, Crlf3, Serpinb2, Zfp821, Cmklr1,
Nampt, Rhoq, Sltm, Slc40a1, Spcs2, Psmc1, Cars1, Vcan, Pilra, Lmo4, Ust, Ik, Fndc3a, Arrb2, Ccdc88b, Phf8, Blzf1, Socs7, Nfe2l1, Psma6, Kpna4, Tnfsf4, Abi1, Mthfd2, Mocs1,
Lrrc59, Tmem168, Pkp4, Sdf2l1, Rsad2, Acot7, Psme2, Cebpb, Setd5, Hspa13, Prex1, Nr3c1, Ptgir, Zc3hav1, Zeb1, Hspbap1, Ccdc50, Gab2, Mtmr14, Lancl2, Eif5, Kdm6b, Lcor, Slc39a4, Ptafr,
Ppp4r1, Sh3glb1, Gpcpd1, Gas7, Vcl, Rtn1, Mitf, Il12a, Ints12, Slc9d1, Stx11, Hnrnpdl, Irak2, Tshz1, Wdfy3, Ahr, Srxn1, Ralgapa2, Batf, Fam241a, Kmt5b, Gmppb, Liph, Myof, Vav1,
Fam219a, Ugcg, Magohb, Cd33, Pdia6, Plcxd2, Sptlc2, Pdia3, Ppp3cc, Rrbp1, Zswim4, Myo10, Raf1, Mvp, Ell2, Msr1, Parp9, Pea15a, Timm17a, Adgrl2, Fnbp1l, Tuba8, Ncor1, Eid3, Rap1b,
Tpp2, Asap1, Slc2a1, Slc23a2, Baz1a, Cpd, Zhx2, Agtrap, Rftn1, Atf4, Ift57, Dld, Noazfp, Tmem176a, Slc11a2, Mex3c, Fbrs, Rapgef5, Tbc1d2b, Malt1, Tm2d1, Il12b, Fbxw11, Zhx1, Gtf2a1,
Gtpbp4, Sash1, Rnf19a, Ppp1r9a, Cep83, Hinfp, Hivep2, Epc2, Cd14, Anp32a, Clic4, Lims1, Irak3, Usp32, Hk2, Txnl1, Eif6, Zdhhc6, Dennd4a, Akirin2, Tes, Iqgap2, Arap1, Rab20, Sec16a,
Cd2bp2, Nupr1, Hspa9, Marchf1, Arl5c, Mlxipl, Herpud1, Anxa3, Foxp4, Gpatch2l, Ctu1, Prpf38b, Slc36a4, Ptpru, Ankhd1, Tnfaip8, Lpar1, Spen, Birc2, Marcks, Cp, Tnfsf15, Tars1, Mturn, St18,
Tlr1, Arf4, Nfe2l2, Nhs, Ap3b1, Ppp1r12a, Rsrc2, Eif3a, Xylt2, Il17rd, Bmp2k, Traf2, Rtn2, Pik3r6, Tmbim4, Pak2, Cd40, Cldnd1, Cept1, Chd2, Canx, Adgb, Gck, Ifih1, Rab11fip1,
Tanc2, Pim1, Ppp1r9b, Rtl5, Ppp1r12b, Ppp2cb, Il1rn, Cbl, Ccdc122, Cers6, Kif3c, Wdr31, Piezo1, Flrt3, Ncf4, Gsk3b, Prkcd, Psmd7, Stk38, Slc30a7, Gdf15, Egfr, Ctsc, Pgs1, Gosr1,
Asns, Cebpd, Trem1, Dnajb5, Sod2, Cryzl1, Ssr3, Cnksr2, Tspyl2, Il20rb, Lrrc25, Sema4a, Rapgef1, Sdc4, Hbp1, Cyria, Rbpms, Ccl2, Lpcat2, Pstpip2, Map3k8, Dock4, Hcls1, Pofut1, Il6,
Nfkbia, Mfap3l, Slc39a14, Rbm18, Zfp639, St3gal4, Stk40, Cybb, Parp14, Sesn2, Septin11, Txnrd1, Derl2, Tarm1, Zdhhc18, Creb3, Morf4l2, Me1, Ppp1r15a, Pld2, Sephs2, Ctsz, Epg5, Junb, Sntb1,
Mx1, Tmigd1, Cdkn1a, Il1b, Antxr1, Ly9, Kctd12, Gsr, Lrrc75a, Ehd1, Acsl1, Adora2b, Sdc1, Golgb1, Tgs1, Txlng, Rasgef1b, Gnb1, Slc2a6, Ikbkg, Nus1, Dbnl, Slx4ip, Pik3ca, Lif,
Hp, Acsl5, Cyld, Vti1a, Myh9, Abcc5, Nod1, Ralgds, Rnf24, Ube2f, Camta2, Ptpn6, Slc26a1, Esd, Kdm4a, Lst1, Cd38, Sqor, Lcp2, Ccdc186, Parp16, Bmal1, Slc11a1, Tpr, Zc3h7a,
Fermt3, Irf1, Tnfrsf1b, Gpr132, Tmc3, Sec23b, Eif4g2, Cd55, Taf15, Arhgef3, Wars1, Tmem170b, Ext1, Mtmr4, Myo1b, Upp1, Mdm4, Btg2, Wasf2, Ca2, Ppm1n, Susd2, Rspry1, Atosb, Tbcel,
Dock10, Dyrk2, Ets2, Cebpg, Clec5a, Otud5, Rapgef2, Aff1, Itgal, Cd82, Lrch3, Smim3, Gadd45b, St3gal3, Tm9sf4, Msl2, Syk, Snx20, Atp6v1e1, Heg1, Hivep3, Sh3bp4, Nfkbib, Pfkfb3, Tfec,
Zfp207, Tlnrd1, Adm, Pde4b, Fubp1, Ptpn1, Cdk13, Ebi3, Zeb2, Ago3, Rac2, Tent5a, Katnbl1, Mark2, Rasgrf1, Pdzd8, Llph, Fbxo30, Dennd6a, Cep350, Il36g, Ammecr1l, Vps13d, Mrpl52, Blnk,
Sec61a1, Nup98, Mecr, Itgb8, Cyfip1, Fam114a1, Ccl5, Pdcd6ip, Srpra, Prkcb, Riok2, Pstpip1, Slc7a11, Plagl2, Arhgap4, Atf3, Gfi1, Grk3, Vegfc, Adam9, Orai2, Armc7, Sec24d, Fyco1, Tmem176b,
N4bp1, Lox, Slc16a10, Sav1, Tab2, Cmpk2, App, Eml2, Surf4, Grk2, Kcmf1, Eprs1, Gcnt2, Tmem39a, Sh3bp5, Spi1, Cish, Erbin, Itga4, Dnajb9, Agfg1, Lix1, Mlkl, Itgb1, Ptger2,
Ptpn2, Il10ra, Ccnt1, Trafd1, Nars1, Plpp1, Pja2, Robo2, Acp3, Piga, Dcun1d3, Map4, Odad4, Ccnl1, Zfp36, Dnaaf9, Zdhhc12, Ggnbp2, Tlk2, Bcat2, Galntl6, Serp1, Pik3r5, Stx6, Adam17,
Osm, Smap1, Edem2, Coro1a, Pik3ap1, Gpr31, Pla2g7, Slc13a3, Stim2, Wfs1, Tsc22d2, Slamf9, Stxbp3, Mpzl1, Tmed2, Slc7a1, Slc7a2, Necap1, Srp19, Ankrd33b, Procr, Slc25a25, Mtmr3, Rab10, Ikbkb, Slc31a2,
Nploc4, Nos2, Sphk2, Ecpas, Znrf1, Denr, Kidins220, Mxd1, Mmp25, Laptm4a, Nlrc4, Spryd7, Aoah, Tbc1d9b, Pafah1b1, Crk, Lyn, Sema4c, Arrdc4, Trib3, Etf1, Gspt1, Dusp11, Hvcn1, Xkr8,
Ikbke, Dnajb11, Hck, Acadsb, Creb3l2, Abr, Sec24c, Ptges, Scarf1, Flnb, Pnpla8, Lacc1, Mmadhc, Klf6, Rab1a, Mtmr6, Agpat3, Arl1, Artn, Pgap2, Osbpl2, Vasp, Aff4, Slc26a2, Ino80,
Ggct, Gstt1, Creb5, Fam43a, Lztfl1, P2ry2, Sec23ip, Bltp1, Zfp263, Atp6v1h, Nlrp3, Tbpl1, Nme6, Herc6, Mtdh, Syvn1, Cd274, Pde10a, Src, Gtf2b, Usp18, Il1rl2, Nfkb1, Syne2, St7,
Rnf6, Olr1, Igf2bp1, Kcnab1, Pou2f2, Uso1, Mtpn, Pdpk1, Fam32a, Msantd3, Tnfrsf14, Alg12, Prrc2c, Diaph2, Pip5k1a, Ero1a, Has1, Aqp9, Tdg, Dnajb6, Tmco6, Ppp1r15b, Manf, Tiparp, Shbg,
Adora2a, Gca, Fam53c, Tnfaip3, Tmbim6, Cyb5a, Lrrc8d, Rnf185, Gadd45a, Cd244a, Zbtb7b, Hspa5, Tank, Itpripl2, Filip1l, Il10, Tmem128, Rbm39, Sec14l1, Ndel1, Ttc39b, Itpkb, Ncoa7, Atp6v0d1, Aars1,
Vamp5, Trpm4, pc, Col27a1, Hcar2, Icosl, Tnip1, Slc39a7, Arfgap3, Clec4d, Gorasp2, Bmp1, Adgre1, Pag1, Mapkapk2, Maff, Nova1, F10, Nrdc, Arhgap31, Itgax, Fth1, Twf1, Ptpn11, Zfp827,
Cd302, Socs1, Acp2, Larp1, Arih2, Tmcc1, Ap2b1, Eif2s2, Zfand3, Pgd, Mettl3, Tbk1, Tlr2, Nmt1, Pf4, Cdc42ep2, Pnrc1, Fndc3b, Ssh3, Tmem68, Wapl, Gtpbp2, Zc3h12a, Rbpj, Cd83,
Hyou1, Trpc4ap, Bcl10, Arpc5, Snap23, Anxa7, Susd6, Msn, Slmap, Gmfg, Stk38l, Rbbp8, Il4ra, Clk3, Ca13, Osgin2, Bnip2, Il13ra1, Abcc1, Ubr4, Vta1, Gja1, Csde1, Ms4a4a, Riok3,
Gng12, Igsf6, Tlr6, Slc33a1, Ahrr, Pid1, Nktr, Cop1, Fzd1, Fgr, Nfkb2, Zfp703, Sirpa, Acbd3, Derl3, Ripor2, Tnnt2, Igsf9, Arpin, Gnai3, Lgals8, Gab1, Samd9l, Ibtk, Plaa,
Srfbp1, Spint2, Pim2

Down-regulated or lower (1253):
2900026A02Rik, Aaas, Aagab, Aarsd1, Aatk, Abca2, Abcb8, Abcc3, Abcd1, Abcd2, Abcd4, Abhd12, Abhd14b, Abhd15, Abhd17a, Abhd2, Abhd8, Acaa2, Acadm, Acot13, Acox3, Acp6, Acsf2, Actn4, Adam10,
Adam8, Adamts10, Adcy4, Add3, Adgre5, Adi1, Adipor2, Adissp, Adrb2, Adss1, Adss2, Afdn, Agap1, Agfg2, Ahcyl2, Ahnak, Aifm2, Akr1b1, Akt1, Akt3, Alad, Aldh9a1, Alg10, Alox5, Alox5ap,
Amz1, Anapc5, Angel1, Angptl2, Angptl4, Ank, Ankmy2, Ankrd10, Ankrd13b, Anks6, Ano6, Antxr2, Anxa11, Aopep, Ap1b1, Apex1, Aplp2, Apobec1, Arfgef3, Arhgap18, Arhgap19, Arhgap22, Arhgap24, Arhgap25, Arhgap39,
Arhgap45, Arhgef10l, Arhgef40, Arhgef7, Arid1b, Arl11, Arl4c, Armc9, Armcx6, Arrdc3, Arsb, Asf1b, Asph, Asrgl1, Atg9b, Atic, Atm, Atp13a2, Atp1a1, Atp1a3, Atp2a3, Atp6v0d2, Rad54l, Avpi1, B3glct,
B3gnt3, B3gnt8, B4galnt1, B4galt4, Bahcc1, Baiap2, Bambi, Bank1, Bbs12, Bcar3, Bcas3, Bckdha, Bckdk, Bcl2l11, Bcl2l12, Bcl6, Bcl7a, Bcl9l, Bend4, Bex3, Bhlhe40, Bid, Bin1, Bltp2, Blvra,
Bmf, Bola1, Bri3bp, Bscl2, Btbd2, Bzw2, C1galt1, C1qa, C1qb, C1qc, C1qtnf12, C5ar2, Ca5b, Cacna1a, Cadm1, Calhm2, Calm2, Camk1, Camsap3, Capn2, Capn5, Card11, Card19, Carmil1, Casp2,
Casp3, Casp6, Casp9, Castor2, Cav2, Cbx2, Cbx3, Cbx6, Ccdc166, Ccdc181, Ccdc85b, Ccnd1, Ccnd2, Ccne1, Ccny, Ccpg1, Ccsap, Cd101, Cd109, Cd151, Cd180, Cd207, Cd276, Cd28, Cd300a,
Cd300lb, Cd300lf, Cd34, Cd68, Cd81, Cd84, Cd9, Cd93, Cd99l2, Cdc25b, Cdc42ep3, Cdca7, Cdca7l, Cdk14, Cdk18, Cdk2, Cdk20, Cdt1, Cela1, Cenpm, Cep131, Cep164, Cep170b, Cep19, Cep250,
Cep78, Cerk, Cers2, Cfap298, Cgnl1, Chaf1a, Chaf1b, Chchd6, Chd9, Chek2, Chn2, Chst14, Chst3, Chtf18, Cic, Ckap4, Ckb, Clip2, Cln6, Clspn, Cluh, Cmas, Cmbl, Cmtm4, Cmtm7,
Cnnm3, Col4a5, Colec12, Comt, Coq2, Coro1c, Cpt1a, Cracr2b, Crat, Creb3l1, Creg1, Crip1, Crot, Crtap, Crybg1, Csgalnact1, Csnk1e, Csnk1g2, Cspg4, Cstf2, Ctdsp2, Ctnnb1, Ctnnbip1, Ctsa, Ctsb,
Ctsd, Ctsl, Cttnbp2nl, Cuta, Cux1, Cxcl14, Cxcr4, Cyp27a1, Cyp2s1, Cyth1, Cytip, Cyth4, D5Ertd579e, Dab2, Dag1, Dagla, Daglb, Dazap2, Dbp, Dctd, Dctpp1, Ddi2, Ddx11, Def8, Dennd2c, Dennd4c,
Deptor, Dgkd, Dgkz, Dglucy, Dhcr24, Dhcr7, Dhrs9, Dhx34, Dipk1a, Disp1, Dmpk, Dmwd, Dna2, Dnajb13, Dnajc9, Dnase2a, Dnmt1, Dnmt3a, Dnph1, Dock1, Dock2, Dock5, Dot1l, Dpy19l1, Dtl,
Dtnbp1, Dtymk, Dusp1, Dusp18, Dusp3, Dusp4, Dusp5, Dusp6, Dusp7, Dusp9, Dut, Dynll2, E2f1, E2f2, E2f6, E2f7, E2f8, Eci1, Eef2kmt, Eeig1, Efr3b, Egln1, Ehd4, Ehmt1, Eid1,
Eif4b, Eif4ebp2, Elmo2, Elovl5, Elovl6, Emp1, Emp2, Enc1, Endod1, Engase, Enkd1, Enpp1, Entpd1, Entpd5, Entpd6, Entrep3, Epas1, Epb41, Epb41l1, Epb41l2, Epha2, Eps8, Ergic1, Eri3, Ermp1,
Erp29, Erf, Etfbkmt, Etv5, Exosc5, Exosc7, Extl3, Eya4, Ezh2, Fabp7, Fads1, Fads2, Fam110a, Fam110b, Fam117a, Fam117b, Fam168a, Fam234a, Fam3c, Fam78a, Fam78b, Fanca, Fancg, Fanci, Fancm,
Fat3, Fblim1, Fbxo21, Fbxo31, Fbxo5, Fen1, Fes, Fgd2, Fgfr1, Fig4, Fkbp4, Fkbp5, Flrt2, Flvcr1, Fmnl1, Fnbp1, Fos, Foxo4, Foxred2, Frmd4a, Frmd4b, Frrs1, Fry, Fuca1, Fuca2,
Fxyd5, Fzd7, G0s2, G3bp2, G6pc3, Gadd45g, Galc, Galk1, Galnt10, Galnt12, Galnt2, Galnt7, Gan, Gas6, Gask1b, Gatc, Gcnt1, Gcsh, Gdf3, Gdpd5, Gfra2, Gga2, Gins2, Gins4, Git1,
Gla, Glmp, Glrx5, Gltp, Glul, Gm2a, Gmnn, Gmpr, Gna12, Gng11, Gnpda1, Gnptg, Got2, Gpd1l, Gpnmb, Gpr137b, Gpr146, Gpr155, Gpr180, Gpr183, Gpr35, Gprc5c, Gpx1, Gpx4, Gramd1b,
Gramd4, Grhl3, Grn, Gsdme, Gse1, Gsn, Gsto1, Gtf2i, Gtf2ird1, Gtf3a, Gtse1, Gusb, H2az1, H2az2, H6pd, Habp4, Hacd4, Hadh, Haus5, Haus8, Havcr2, Hdac6, Hdac9, Heatr5a, Helb,
Herc3, Hfe, Hhex, Hibch, Hip1, Hirip3, Hk1, Hmga1, Hmga2, Hmgb3, Hmgn1, Hmgn2, Hmox2, Hnmt, Hnrnpl, Hpgd, Hpse, Hrob, Hs1bp3, Hs6st1, Hsd17b10, Hsd17b11, Hsd3b7, Hyal1, Icam2,
Icmt, Id1, Idh2, Ier5l, Ifi30, Ift140, Ift27, Igfbp4, Igsf11, Ikbip, Il16, Il6st, Ilf2, Impa2, Impdh1, Inf2, Ing4, Inppl1, Iqce, Irag2, Irf2, Irf2bpl, Isoc1, Itga6, Itgav,
Itgb2, Itgb5, Itgb7, Itm2b, Itpr1, Itpr3, Jmjd1c, Kank2, Kank3, Kat14, Kat2a, Katnb1, Kcne3, Elk3, Kcnj2, Kcnn4, Kdm1b, Kdm2b, Kdr, Kdsr, KIAA0586, Kifap3, Kifc3, Kitl, Klc4,
Klf10, Klf2, Klf4, Klhl21, Klhl25, Klhl42, Klhl6, Kmt5c, Knop1, L1cam, L3mbtl2, Lamp1, Lamtor4, Laptm5, Lasp1, Lbh, Ldlrap1, Lfng, Lgals1, Lgals3, Lhfpl2, Lig1, Limk1, Lipa, Llgl1,
Lman2l, Lmln, Lmna, Lmnb1, Lmo2, Lmtk2, Lonrf3, Lpar5, Lpar6, Lpcat1, Lpxn, Lratd2, Lrp1, Lrp5, Lrrc27, Lsr, Ltc4s, Ly6e, Ly86, Lyl1, Lyzl4, Mafb, Mamdc2, Maml3, Man1c1,
Man2a2, Man2b1, Manba, Map2k3, Map3k1, Map3k12, Map3k14, Map3k4, Map3k9, Marveld1, Mast3, Matk, Matn2, Mavs, Maz, Mbd4, Mbnl1, Mboat1, Mcm10, Mcm2, Mcm3, Mcm4, Mcm5, Mcm6, Mcm7,
Mdh1, Mdp1, Med9, Mef2a, Mef2c, Mef2d, Metrn, Mettl27, Mfge8, Mfng, Mfsd12, Mfsd6, Mgat5, Mgst3, Mical1, Mical2, Mid1ip1, Midn, Mims2, Mknk2, Mmd, Mms22l, Mocos, Mospd3, Mpdu1,
Mppe1, Mprip, Mr1, Mrpl28, Mrpl49, Mrps6, Mrtfa, Msh2, Msh3, Msh6, Msmo1, Msra, Msrb2, Mtch1, Psap, Mtfr1l, Mthfd1, Mtln, Mtmr10, Mtmr11, Mtss1, Mtus1, Mvb12b, Mxi1, Mybl2, Mycbp2,
Myo18a, Myo1f, N4bp3, Naa10, Nabp2, Naga, Naglu, Nanos1, Nap1l1, Nasp, Nav1, Nav2, Nbeal2, Ncapd2, Ncapg2, Ncaph2, Nceh1, Nck2, Nckipsd, Ncoa3, Ndrg3, Ndrg4, Ndst1, Ndst2, Ndufaf7,
Necap2, Nectin1, Nedd4l, Nek6, Nelfcd, Neo1, Neurl2, Nfatc1, Nfic, Nfix, Nhsl3, Niban2, Nicn1, Nid2, Nipal3, Nkain1, Nlrc3, Nme4, Nmral1, Myc, Notch4, Npc1, Nphp1, Nphp4, Cnp,
Nptn, Nptx1, Npy, Nqo2, Nr4a1, Tec, Nrm, Nrp1, Nrros, Nsd2, Nsl1, Nsmce4a, Nt5dc2, Ntpcr, Nubp2, Nudt1, Nudt19, Numa1, Numb, Nup107, Nup133, Nup210, Obi1, Ociad2, Oit3,
Olfm1, Olfml3, Orai3, Osbpl9, Osgep, Ostm1, Otulinl, Oxct1, Oxr1, P2rx7, P2ry1, Pacc1, Pacrg, Pacs1, Pacs2, Padi2, Padi4, Pald1, Pank1, Paqr4, Paqr5, Paqr7, Park7, Parp1, Parp3,
Parvb, Patz1, Pbx1, Pcdha6, Pced1b, Pcna, Pcp4l1, Pctp, Pcyox1, Pcyox1l, Pde3b, Pde7b, Pde8a, Pdgfa, Pdlim5, Pdxk, Peak1, Pecr, Pfkfb4, Pgap6, Pgp, Phka2, Phtf1, Phyh, Pidd1,
Pigt, Pik3r2, Pip4k2a, Pip4k2c, Pip5k1c, Pithd1, Pla2g15, Plau, Plcb2, Pld3, Pld4, Plekhf1, Plekhg3, Plekhm1, Plekhm2, Plekho1, Plin2, Plod1, Plp2, Plpp2, Pls3, Plxdc1, Plxna2, Plxnb2, Plxnc1,
Pmf1, Pnpla2, Pnpla7, Pnpo, Pola1, Pold1, Pole, Pole2, Polr2e, Polr3g, Pparg, Ppfia4, Ppm1m, Ppt1, Prcp, Mbp, Prkaca, Prkacb, Prkag2, Prkch, Pkd1, Prnp, Prr12, Prune2, Prxl2c,
Psen2, Ptchd1, Ptgfrn, Ptgs1, Ptk2, Ptma, Ptms, Ptpn18, Ptpn22, Ptpra, Ptpro, Ptprs, Pwwp2b, Pwwp3a, Pmp22, Tns1, Pycr3, Pygb, R3hdm4, Rab11fip5, Rab19, Rab1b, Rab31, Rab3d, Rab3il1,
Rab7b, Rad51c, Rap2a, Rarg, Rasa1, Rasa3, Rasal2, Rasgrp3, Rassf2, Rassf3, Rassf7, Rassf8, Rbbp7, Rbck1, Rbfa, Rbl1, Rbl2, Rbm38, Rcan3, Rcbtb2, Rcc2, Reep3, Reps2, Rere, Retreg3,
Retsat, Rfc2, Rfc5, Rfng, Rfx1, Rfx2, Rgs1, Rgs10, Rgs14, Rgs2, Rhobtb2, Rhov, Rin1, Riox1, Ripor1, Rita1, Rnase4, Rnase6, Rnaseh2a, Rnasek, Rnasel, Rnf144b, Rnf150, Rnf157, Rnf166,
Rnf187, Rnf44, Rnh1, Rnpep, Rogdi, Rpa1, Rps6ka5, Rptor, Rrm2, Rufy1, Runx2, Runx3, Rxra, S100a10, S100a11, S100a4, S100a6, S1pr1, S1pr2, Sack1f, Samd1, Sash3, Sbk1, Scarb1, Scarb2,
Scrib, Sdc3, Sel1l3, Selenoh, Selenon, Selenop, Selplg, Sema4d, Septin6, Septin9, Serpine1, Sesn1, Setd7, Setdb1, Sft2d2, Sfxn1, Sfxn3, Sfxn5, Sgpl1, Sgpp1, Sgsh, Sgsm2, Sh2d3c, Sh3bgrl2, Sh3bp2,
Sh3glb2, Sh3pxd2a, Shisa5, Siae, Sidt2, Sigmar1, Sipa1, Sipa1l2, Siva1, Ski, Skp2, Slc16a14, Slc16a7, Slc17a5, Rfc1, Slc1a5, Slc20a2, Slc25a13, Gda, Slc25a23, Slc25a3, Slc25a30, Slc25a39, Slc26a11, Slc29a3,
Slc2a3, Slc2a8, Slc35b2, Slc35b4, Slc35e3, Slc35e4, Slc35f6, Slc35h1, Slc37a2, Slc38a12, Slc39a10, Slc39a11, Slc39a8, Slc41a3, Slc43a2, Slc44a2, Slc46a1, Slc50a1, Slc66a3, Slc6a19, Slc6a6, Slc6a8, Slc7a4, Lat2, Slc8a1,
Slc9a9, Smad7, Smarca2, Smim14, Smpdl3a, Smyd4, Snap47, Sncaip, Snrnp25, Snx24, Snx29, Snx30, Snx5, Snx8, Snx9, Sod1, Sorbs1, Xdh, Sord, Sort1, Sox4, Specc1, Spice1, Sppl2b, Spred2, Spry2,
Spsb1, Spsb2, Sptbn1, Sptssa, Sqle, Srgap3, Srpk2, Ssbp3, Ssna1, St6gal1, St6galnac4, St8sia4, Stac2, Stat6, Steap3, Stim1, Sting1, Stmn1, Stradb, Stx2, Stxbp4, Sulf2, Sumo3, Sun1, Susd3,
Suv39h1, Syce2, Syne1, Syne3, Syngr1, Syngr2, Synj2, Tafa3, Taldo1, Tango6, Tarbp1, Tars3, Tbc1d14, Tbc1d16, Tbc1d2, Tbc1d22a, Tbc1d4, Tbl1xr1, Tcf19, Tcf3, Tcf7l2, Tecr, Tef, Tfdp2, Tfeb,
Tgfbr1, Tgfbr2, Tgfbrap1, Tgm2, Thap3, Thbd, Them6, Tiam1, Timp2, Tjp2, Tjp3, Tk1, Tle5, Tle6, Tlr5, Tm6sf1, Tm7sf3, Tmem106c, Tmem131l, Tmem143, Tmem154, Tmem163, Tmem184b, Tmem19, Tmem205,
Tmem250, Tmem254, Tmem26, Tmem260, Tmem273, Tmem276, Tmem37, Tmem43, Tmem51, Tmem59, Tmem64, Tmem86a, Tmem94, Tmtc4, Tmx2, Tnfrsf12a, Tnfrsf21, Tnfsf12, Tnfsf13, Tnfsf14, Tnk2, Tnrc18, Tob1, Tom1, Tomm40l,
Tonsl, Topbp1, Tpcn1, Tpcn2, Tpi1, Tpp1, Tpra1, Trappc1, Trem2, Trh, Trim25, Trim28, Trim37, Trim47, Trmt2b, Tsc22d3, Tsc22d4, Tspan13, Tspan32, Tspan4, Tspan5, Ttc13, Ttc38, Ttc5, Ttc7,
Ttll12, Ttyh2, Ttyh3, Tuft1, Tut4, Txndc16, Txnrd3, Ube2t, Uck2, Ucp2, Uhrf1, Ulbp1, Unc119, Unc119b, Ung, Uprt, Urod, Usp2, Usp20, Uvrag, Vash2, Vegfa, Vim, Vps13c, Vps18,
Vps37b, Vps39, Vsir, Wdfy4, Wdhd1, Wdr6, Wdr62, Wdr7, Wdr76, Wdr81, Wdr90, Wdr91, Wee1, Wipf1, Wls, Wwp1, Wwp2, Xpc, Xpr1, Xrcc6, Xxylt1, Xylt1, Yeats2, Ywhah, Zbtb12,
Zbtb16, Zbtb38, Zbtb4, Zbtb42, Zc3h12d, Zc3h7b, Zcchc24, Zdhhc14, Zdhhc8, Zfand2a, Zfp219, Zfp367, Zfp36l1, Zfp36l2, Zfp41, Zfp608, Zfp618, Zfp710, Zfyve26, Zfyve28, Zmiz1, Zmym3, ZNF362, ZNF395, Zranb3

Gene list: GSE117042 0 V 3 TUNICAMYCIN MOUSE
Study: GSE117042
